CTBP1 GSE36529 mcf7:124
Homo sapiens, Enrichr library MCF7 Perturbations from GEO

Study: GSE36529
Set type: genes differentially expressed in MCF7 cells after a perturbation
Resource: http://www.ncbi.nlm.nih.gov/geo/

Up-regulated or higher (357):
MATN3, MASTL, PLCXD3, LOC100129129, FANCI, SLC27A6, KLF7, GBP1, BRMS1L, DTL, SFR1, TRIM22, NECAB1, TUBB2A, SAC3D1, ZNG1F, DCXR, TRAPPC1, STRADB, PALLD, GRAMD1C, TASL, RNF19B, SACS, BNIPL,
MUCL1, JPT1, NOD2, SERPINB5, RHOC, OPN3, LSR, NR2F1, MCM3, IFFO2, FAS, DSG2, CAV1, ZNF823, LIG1, ASF1B, PGBD1, MTMR11, SIRT4, SMIM5, FAM219A, BASP1, POTEKP, ARHGAP36, SNHG5,
VAMP1, MGLL, HSD17B11, ZNF473CR, HNRNPA3, FKBP1B, VMP1, TUBB3, TRIM38, L1CAM, MRPL49, LRP8, KRAS, TNFRSF12A, TNFRSF11B, CAV2, CCDC83, CENPQ, L3HYPDH, TRIM6, ZNF137P, GMNN, HMGN3, TMSB15A, IGSF5,
EPHA2, TLCD1, CCR1, SNRNP25, RPL23AP82, LOC283278, CT83, UHRF1, EFNB2, ANXA2P2, BCO1, LOC100506128, DDX6, FAM111B, TUBB6, PSMD7, PIGW, RECQL, SPC24, CCDC68, HDIP1, KIAA1586, SPATA18, ZFP69B, FSCN1,
RAD54B, IL1R1, STEAP3, PKM, ZNF687, TMPO-AS1, ZWILCH, LOC100287411, TUBA1A, LOC642846, POLE2, MPHOSPH6, ZNF367, PARPBP, GINS3, LOC113230, HPSE, SLC52A1, UGT1A10, LOC100506935, LOC100507507, ELAVL2, PCDH7, PDGFA, FIRRM,
CCNE2, GPRC5A, PNP, ZNF488, TK1, SYNPO2, MGP, WDHD1, SYCE2, GPAT3, PAK6, EXO1, P2RY2, PCNA, BMF, CSRP2, EPN2-IT1, CYP2R1, LIMA1, NTAN1, HEY2, TRIAP1, FOSL1, HSPA4L, HSPE1,
HSPB8, MCM6, VASN, GJB2, TUBA4A, LINC00537, TMPRSS11E, LINC00052, PRXL2B, ALMS1-IT1, LOC101927657, TIGAR, TAF13, PLK2, PGM2L1, S100A10, PLEKHA7, NUDT1, DBN1, MCM10, LOC100506661, HAUS7, PFN1, C8orf48, ANXA4,
RTL5, ZNF750, HNRNPL, IFT70B, ZDHHC12, TIPIN, MCM5, LOC100287497, SETBP1, NABP1, TRIM16, TAP1, ANKRD22, TET2, SFN, TP53I3, RPL23AP7, FEN1, GAL, ADISSP, SDCBP2, DOCK10, MRPS11, E2F7, EPB41L4A-AS2,
LOC154761, APOBEC3B, HRAS, CSRP1, RIBC2, DUSP19, LOC220729, SLC16A2, TUBG1, LINC01214, HLA-DRB5, TMEM54, GPR87, SRI, CCDC137, TCTA, CDKN2B, TM7SF3, TEX14, TRIP10, RASGRP1, DERA, TFPI, TARP, IGSF1,
DCTPP1, HSPH1, GADD45A, LOC100505880, BSCL2, CFL2, IRF6, ARMCX2, MCM4, TNFSF10, ORC1, WASHC3, MB21D2, ACAT2, EHHADH, PKP1, CROT, SELENOW, SOCS2, PHLDA3, TAGLN2, ELOVL6, CORO1A, MYRFL, RHOBTB1,
GABARAPL3, ENC1, ABCD3, RSRC1, EDN1, CUTC, BIN2, STYK1, MYO1B, LINC00459, C12orf60, NTPCR, AP1M1, BANF1, BLNK, KCNJ8, CCN1, FDXR, CRABP2, TIMM21, ACP3, FAM47E, LOC100505937, UBL5, ABCG2,
CSTF3, TCF19, AFAP1L2, SLC6A14, ZC3H12A, MIR21, ANXA1, ST20-AS1, G6PD, IGSF9, SGCB, RNASEH2A, EIF5A2, DEF8, TAX1BP3, COTL1, PADI3, ZNG1A, C12orf75, CEP78, AKNAD1, GINS1, RMI2, PSTPIP2, DUBR,
EIF5, CPAP, DLEU2, FKBP1A, ENDOD1, LLGL2, LINC02901, ITPR1-DT, SLC5A6, ACOX2, PRR13, CABYR, LRRCC1, GNAI2, LACC1, BTG2, LOC727916, UGT1A4, HSD17B7, ADD3, RRAS, LPP-AS2, PMAIP1, DHX9, MT-CO1,
IRF3, LOC100132057, CDC45, HPGD, LOC100506098, BLOC1S2, MSMB, CHAC2, MLLT11, LINC01213, LOC100506870, ERP27, NCKAP5, DHFR, LDOC1, ACTN4, HELLS, PPEF1, LOC100289049, KRT80, MYL12B, LOC100506418, NPY1R, LOC100289026, PGCKA1,
ENDOU, TRIP13, BAX, VTCN1, ANXA3, SESN1, SH3BGRL3

Down-regulated or lower (243):
KLC1, MAP1B, ZNF84, LONP1, FLNB, AMIGO2, C10orf143, STT3A, DDIT3, LOC100499194, NIBAN1, PABPC1L, APOLD1, TM9SF2, UBE2QL1, CLDN12, CDV3, TMED2, B3GNT5, ASS1, EGR3, EIF1, SARS1, PDGFRL, ELP2,
GDPD1, TFF3, CDK5, PRR15, HASPIN, KCNE4, SSR2, HAGH, ECI1, SNHG8, SLC33A1, HDAC1, LETMD1, MB, SERPINA4, CLTRN, SEC11C, OTUD1, CANX, ST6GALNAC4, SEPTIN10, PMCH, SELENOM, DENND11, TRIM37,
MYH10, RRAGD, IL22RA1, CMTM8, SUMF2, LARP6, LAMTOR4, AARS1, HYOU1, NONO, GSTZ1, CEBPB, CFAP263, PTP4A1, DPY19L3, MTHFD2, SMKR1, SNHG1, CCDC170, TOMM20, CTBP2, PON3, HSPA13, COG5, ERRFI1,
ST3GAL5, FHIT, ERN1, SLC27A2, SEL1L, BAGE4, BEX2, ABCC11, SYNE3, SCG5, CTBP1, EPB41L4A-AS1, MZT1, FSIP1, KBTBD11, ZNF165, SNHG32, NDUFA13, NUPR1, RPSA, EIF4B, HSPA5, ZFAND1, PABPC4, ABCG1,
NR1D2, SLC3A2, TM6SF1, LOC100508342, VN1R4, ST8SIA6-AS1, SPTSSA, TMEM167B, GFPT1, RSPH10B2, TRIB3, PCK2, EGR1, CA9, SPOCK1, EIF3A, SLC7A5, SLITRK6, PSMG3-AS1, HMMR, TGFBI, RGPD8, AIDA, DSP, DDX43,
IDNK, NUCB2, LAMP3, IARS1, EEF1D, BNIP3, LOC100507644, LOC100996579, DNAJB11, ZNF322, EDEM1, WDR45, SLC39A10, BIRC2, SERPINA1, SGCG, NOB1, LHFPL2, SLC7A11, FZD6, DUSP5, SLC43A1, DNAJC10, KIFAP3, PGM3,
WARS1, LOC100506748, CNIH1, DNAJB6, HHIPL2, C14orf93, ALDH1L2, NFXL1, INHBE, PPFIA4, SERPINA5, TSN, TXNIP, ORM2, FHL1, PEX10, FAM76B, TUFM, MTRR, HERPUD1, SHMT2, PFKL, F7, R3HDM2, BHLHE40,
LINC00963, LOC100289109, UBE2C, H2AC25, HCK, ATF6, SNHG12, SSR1, LOC100507307, ACSL1, USE1, IFIT1, SPCS2P4, DUT, EIF4EBP3, ARRDC4, SLC2A10, RAB39B, LOC157562, MGC70870, ACP5, FAM8A1, PLAC1, KRT23, ZEB1-AS1,
MIPOL1, DNAJC3, UAP1, IFI6, TMED7-TICAM2, SMOC2, NEU1, RAB31, TMC4, LOC100506245, LOC286068, CCDC74B, RORC, THG1L, EEF2, SERPINA3, P4HB, ALDH3B2, LOC100505918, LOC145837, AMOTL2, DNAJB9, HERC6, EIF2S3, AKR1C2,
PHGDH, IRF9, DDIT4, CCT6B, CD302, MED10, ABCA12, BDKRB2, UNC5B, CEBPG, EFHD1, PNKP, CCPG1, RBM24, ADAM10, LOC400748, PDGFC, CLGN
